# BRD-A24021119_NCGC00183696-01_HA1E_6.0_h_10.0_um

Organism: Homo sapiens
Source: Harmonizome dataset LINCS L1000 CMAP Signatures of Differentially Expressed Genes for Small Molecules
Set type: small molecule perturbation
Association: gene-small molecule associations by differential expression of gene following small molecule perturbation
Measurement: gene expression by L1000 assay

Increased expression (71):
- 1060P11.3
- ACKR3 (atypical chemokine receptor 3)
- ADM (adrenomedullin)
- AK4 (adenylate kinase 4)
- ALDOC (aldolase, fructose-bisphosphate C)
- ANGPTL4 (angiopoietin like 4)
- APLP1 (amyloid beta precursor like protein 1)
- BHLHE40 (basic helix-loop-helix family member e40)
- BHLHE41 (basic helix-loop-helix family member e41)
- BNIP3 (BCL2 interacting protein 3)
- BNIP3L (BCL2 interacting protein 3 like)
- BTG2 (BTG anti-proliferation factor 2)
- CA9 (carbonic anhydrase 9)
- CASP7 (caspase 7)
- CCND2 (cyclin D2)
- COXFA4L2 (cytochrome c oxidase hypoxia associated subunit FA4L2)
- DDIT4 (DNA damage inducible transcript 4)
- EGLN1 (egl-9 family hypoxia inducible factor 1)
- EGLN3 (egl-9 family hypoxia inducible factor 3)
- ENO2 (enolase 2)
- ENPP4 (ectonucleotide pyrophosphatase/phosphodiesterase 4)
- ERO1A (endoplasmic reticulum oxidoreductase 1 alpha)
- FAM162A (family with sequence similarity 162 member A)
- FN1 (fibronectin 1)
- GBE1 (1,4-alpha-glucan branching enzyme 1)
- GPM6B (glycoprotein M6B)
- HBB (hemoglobin subunit beta)
- HILPDA (hypoxia inducible lipid droplet associated)
- HK2 (hexokinase 2)
- IGFBP7 (insulin like growth factor binding protein 7)
- IRF1 (interferon regulatory factor 1)
- KDM3A (lysine demethylase 3A)
- KRT20 (keratin 20)
- LY75 (lymphocyte antigen 75)
- MAFF (MAF bZIP transcription factor F)
- MAP7 (microtubule associated protein 7)
- MT1M (metallothionein 1M)
- MXI1 (MAX interactor 1, dimerization protein)
- NDRG1 (N-myc downstream regulated 1)
- NNMT (nicotinamide N-methyltransferase)
- P2RX5 (purinergic receptor P2X 5)
- P4HA1 (prolyl 4-hydroxylase subunit alpha 1)
- P4HA2 (prolyl 4-hydroxylase subunit alpha 2)
- PFKFB3 (6-phosphofructo-2-kinase/fructose-2,6-biphosphatase 3)
- PGK1 (phosphoglycerate kinase 1)
- PGM1 (phosphoglucomutase 1)
- PLAGL1 (PLAG1 like zinc finger 1)
- PLIN2 (perilipin 2)
- PLOD2 (procollagen-lysine,2-oxoglutarate 5-dioxygenase 2)
- PRKACB (protein kinase cAMP-activated catalytic subunit beta)
- PTP4A1 (protein tyrosine phosphatase 4A1)
- RARRES2 (retinoic acid receptor responder 2)
- RNMT (RNA guanine-7 methyltransferase)
- RRAGD (Ras related GTP binding D)
- S100P (S100 calcium binding protein P)
- SCD (stearoyl-CoA desaturase)
- SEL1L3 (SEL1L family member 3)
- SLC16A3 (solute carrier family 16 member 3)
- SLC2A3 (solute carrier family 2 member 3)
- SNAP25 (synaptosome associated protein 25)
- SNX10 (sorting nexin 10)
- SPAG4 (sperm associated antigen 4)
- TGFA (transforming growth factor alpha)
- TNFAIP3 (TNF alpha induced protein 3)
- TOB1 (transducer of ERBB2, 1)
- TPD52 (tumor protein D52)
- TXNIP (thioredoxin interacting protein)
- VEGFA (vascular endothelial growth factor A)
- VWF (von Willebrand factor)
- WFDC1 (WAP four-disulfide core domain 1)
- ZNF395 (zinc finger protein 395)

Decreased expression (33):
LDOC1, AURKA, NR2F2, S100A4, CCNF, H2BC12, SERPINB2, CDCA4, H2BC5, SC5D, AMDHD2, HSPA1A, TOP2A, SRC, H2BC12L, TM4SF1, DKK1, CYP1B1, MAFB, CCNA2, HOXA5, H1-2, GULP1, SLC7A11, TOP1,
TFPI2, ID2, BPHL, NQO1, CDC25B, SCAND1, TBC1D8, CHRDL1
